Gene set: ZNF708
Species: Homo sapiens
Database: Harmonizome dataset CM4AI KOLF21J CRISPRi Gene Perturbation Atlas
Description: zinc finger protein 708.  (NCBI Entrez Gene Database, 7562)
Set type: gene perturbation
Association: gene-gene perturbation associations by differential expression of gene A following perturbation of gene B
Measurement: gene expression by RNA-seq

Increased expression (263):
WDR87, DSG3, LYVE1, SIGLEC1, RSPO3, DIRAS2, PBOV1, ALPK2, TMEM217, GPR183, PRSS36, LRRIQ4, CSTL1, WT1, GPR52, TMEM176B, TMEM176A, MAGEA6, UGT1A8, PCDHB6, SSTR1, PGBDF, RRAD, SGPP2, CXorf65,
NPIPA8, SETSIP, DHRS9, FXYD3, ZC2HC1B, CD38, ZC3H11B, ICAM5, CDCP2, HOXD13, PPP1R3C, PADI6, XCR1, GPR78, PRSS22, SLC37A2, ATOH7, ACOT12, TRPC5OS, AIPL1, CSNK2A3, LOC105378220, ZNF804B, HACD4, IDH3G,
CCDC83, SLX1B, CARD18, LOC124905976, PNLIPRP2, TRPC7, MGAT4D, SRGN, PROX2, LOC124901449, TRIM31, ARMCX5-GPRASP2, GATA5, TUBA4B, ACE2, ST6GALNAC1, PCDHGA9, ERLN, TBC1D3I, LOC124903233, SMIM35, ACP7, ATP5MGL, H2BC3, DIPK1C,
CCDC190, JAML, MINAR1, NPIPB8, PABPC1L2B, BBS5, DAO, ITK, C1orf87, TMIE, DMP1, GGT5, KLHL31, TMEM229A, KLHL35, KLHL34, C3orf80, ANXA10, ABHD15, BLNK, TMEM179, ARMS2, SPDYC, HSPB6, MYH13,
TPTE, NHLRC1, ZIC4, MSX1, FER1L6, TMPRSS15, PPP1R14D, MUC7, SERPINB8, PTGIR, GCOM1, S100Z, CXCR6, CHIT1, CRYBB3, C8B, ARR3, AQP6, EFCAB9, SP140L, SLCO2B1, KCNV1, TAAR1, OR6V1, ZFP92,
FAM163A, C2orf66, SPTA1, RGCC, AGXT2, TMUB2, PCDHGA7, FBXO40, MSMP, ANKRD55, HELT, RIPK3, FAM209A, TAF7L, SLC11A1, NIPAL4, SLC52A1, SERPINB5, SERPINB2, EDN2, CIB3, DND1, COL11A2, FCN1, CALML6,
ACSM1, SEL1L2, ABHD1, EPO, SMIM23, POTEJ, DEFB134, PXT1, ZNF534, AQP1, LAMP5, GRAPL, CPO, GALNTL5, KCNA6, PLA2G5, FBXO15, GSTA2, PRH2, MYH7B, FCER1G, ABCG8, TRHR, SEMG1, PRTN3,
SLC6A20, GTSF1, CCDC178, CYP2C8, FAM50A, NUP54, ADAMTS16, SESN1, KCNK13, IRF2BP1, CCDC174, NFKBIA, ZNF585B, GOLGA7, KLHL36, PET117, FKBP15, SF3B5, CLCC1, LMTK3, TMEM255A, RBM22, MBD4, LRRTM1, VWA3A,
ADAT3, ZBTB42, REC114, SAMD5, CDCA3, EDC3, EIF1AX, GLYATL2, RGPD6, CDHR3, CHST7, THOC2, EPCAM, IL1R1, WDR82, TNS3, TMEM109, SDK1, C1QTNF2, NYX, NFIC, TRIM72, COPE, PLAUR, KSR1,
DIMT1, IGFBPL1, NAA80, LOC728743, ASNS, SF3B1, CYSRT1, PIERCE2, ARHGEF18, PPARGC1B, TMEM237, PSME1, CFAP36, SLC38A6, TOGARAM1, NUP42, DNASE1L1, IKBKE, SHANK1, FAM8A1, SLC60A1, AADAT, ELOVL6, RAD54L2, CNTD1,
INSC, PFDN6, ENSA, MRPL48, CNPY2, TBC1D23, UPK3BL1, PBK, DRC2, BCL2L13, MIIP, SLITRK4, ITGA1

Decreased expression (117):
- LRRC56 (leucine rich repeat containing 56)
- NANOS3 (nanos C2HC-type zinc finger 3)
- CAMK1G (calcium/calmodulin dependent protein kinase IG)
- TNMD (tenomodulin)
- IL32 (interleukin 32)
- ANXA1 (annexin A1)
- BCAS4 (breast carcinoma amplified sequence 4)
- FOLR1 (folate receptor alpha)
- ROM1 (retinal outer segment membrane protein 1)
- GJA4 (gap junction protein alpha 4)
- AKAP3 (A-kinase anchoring protein 3)
- NEK5 (NIMA related kinase 5)
- SPTBN5 (spectrin beta, non-erythrocytic 5)
- NPIPA5 (nuclear pore complex interacting protein family member A5)
- S100A2 (S100 calcium binding protein A2)
- HCRTR1 (hypocretin receptor 1)
- TMEM100 (transmembrane protein 100)
- PDE7B (phosphodiesterase 7B)
- ASB14 (ankyrin repeat and SOCS box containing 14)
- ASB12 (ankyrin repeat and SOCS box containing 12)
- SUSD2 (sushi domain containing 2)
- THRSP (thyroid hormone responsive)
- VSTM2L (V-set and transmembrane domain containing 2 like)
- GUCY2F (guanylate cyclase 2F, retinal)
- DRP2 (dystrophin related protein 2)
- UPB1 (beta-ureidopropionase 1)
- PGAM2 (phosphoglycerate mutase 2)
- KCNIP3 (potassium voltage-gated channel interacting protein 3)
- SLA2 (Src like adaptor 2)
- IGFBP5 (insulin like growth factor binding protein 5)
- CCDC92 (coiled-coil domain containing 92)
- FAM131C (family with sequence similarity 131 member C)
- FMO1 (flavin containing dimethylaniline monoxygenase 1)
- AANAT (aralkylamine N-acetyltransferase)
- LEKR1 (leucine, glutamate and lysine rich 1)
- RBM44 (RNA binding motif protein 44)
- EOLA1 (endothelium and lymphocyte associated ASCH domain 1)
- ADAM8 (ADAM metallopeptidase domain 8)
- CNR2 (cannabinoid receptor 2)
- CT55 (cancer/testis antigen 55)
- TAFA3 (TAFA chemokine like family member 3)
- CHST1 (carbohydrate sulfotransferase 1)
- SV2B (synaptic vesicle glycoprotein 2B)
- AGA-DT (AGA divergent transcript)
- GCSAM (germinal center associated signaling and motility)
- CD276 (CD276 molecule)
- EPHA8 (EPH receptor A8)
- SMIM10L2A (small integral membrane protein 10 like 2A)
- STAC3 (SH3 and cysteine rich domain 3)
- PRMT2 (protein arginine methyltransferase 2)
- GLT8D2 (glycosyltransferase 8 domain containing 2)
- ATP6V1E1 (ATPase H+ transporting V1 subunit E1)
- S100A6 (S100 calcium binding protein A6)
- RNF146 (ring finger protein 146)
- KATNAL2 (katanin catalytic subunit A1 like 2)
- MCRIP2 (MAPK regulated corepressor interacting protein 2)
- VIPR2 (vasoactive intestinal peptide receptor 2)
- FBXO43 (F-box protein 43)
- GLYR1 (glyoxylate reductase 1 homolog)
- ZNF721 (zinc finger protein 721)
- PSRC1 (proline and serine rich coiled-coil 1)
- SGCD (sarcoglycan delta)
- NAAA (N-acylethanolamine acid amidase)
- MAPKAPK2 (MAPK activated protein kinase 2)
- IFT43 (intraflagellar transport 43)
- ZC2HC1C (zinc finger C2HC-type containing 1C)
- GTF2H2C (GTF2H2 family member C)
- RPL24 (ribosomal protein L24)
- PHRF1 (PHD and ring finger domains 1)
- INA (internexin neuronal intermediate filament protein alpha)
- TBK1 (TANK binding kinase 1)
- FOXK1 (forkhead box K1)
- TLK2 (tousled like kinase 2)
- HSBP1L1 (heat shock factor binding protein 1 like 1)
- ADORA2A (adenosine A2a receptor)
- ITGB4 (integrin subunit beta 4)
- OSBP (oxysterol binding protein)
- TTC1 (tetratricopeptide repeat domain 1)
- PEBP4 (phosphatidylethanolamine binding protein 4)
- MATCAP2 (microtubule associated tyrosine carboxypeptidase 2)
- KCNJ12 (potassium inwardly rectifying channel subfamily J member 12)
- CR1L (complement C3b/C4b receptor 1 like)
- HK1 (hexokinase 1)
- WDR37 (WD repeat domain 37)
- ADAP2 (ArfGAP with dual PH domains 2)
- MEGF10-DT (MEGF10 divergent transcript)
- ARID4A (AT-rich interaction domain 4A)
- RPL32 (ribosomal protein L32)
- INSL3 (insulin like 3)
- PABPC1 (poly(A) binding protein cytoplasmic 1)
- MCTP1 (multiple C2 and transmembrane domain containing 1)
- UFSP1 (UFM1 specific peptidase 1)
- XKR9 (XK related 9)
- LEF1 (lymphoid enhancer binding factor 1)
- AIFM2 (AIF family member 2, ferroptosis suppressor)
- FUOM (fucose mutarotase)
- VWCE (von Willebrand factor C and EGF domains)
- PMEL (premelanosome protein)
- NASP (nuclear autoantigenic sperm protein)
- SZT2 (SZT2 subunit of KICSTOR complex)
- FAM3A (FAM3 metabolism regulating signaling molecule A)
- ZNF107 (zinc finger protein 107)
- SLC12A2 (solute carrier family 12 member 2)
- ZNF543 (zinc finger protein 543)
- STK38L (serine/threonine kinase 38 like)
- TRIML2 (tripartite motif family like 2)
- HDAC7 (histone deacetylase 7)
- JUP (junction plakoglobin)
- WDR46 (WD repeat domain 46)
- UBALD2 (UBA like domain containing 2)
- MYH10 (myosin heavy chain 10)
- L3MBTL4 (L3MBTL histone methyl-lysine binding protein 4)
- LRFN3 (leucine rich repeat and fibronectin type III domain containing 3)
- HPCA (hippocalcin)
- STOX1 (storkhead box 1)
- PTPRS (protein tyrosine phosphatase receptor type S)
- ATPAF2 (ATP synthase mitochondrial F1 complex assembly factor 2)
